Organism: Homo sapiens
Source: Harmonizome dataset LINCS L1000 CMAP Chemical Perturbation Consensus Signatures
Set type: small molecule perturbation
Association: gene-small molecule associations by differential expression of gene following small molecule perturbation
Measurement: gene expression by L1000 assay

Increased expression (230):
WDR26, NOTCH4, SEC24D, HIPK1, NUMB, ADAM9, SIRT4, TEX2, LPIN1, ACAP2, SEC14L1, CRELD1, ST13, TBL2, PPP2R5B, LTN1, SEC23B, HSP90B1, MARK3, RPGR, SEC62, SEL1L, DAP3, TPR, SOX10,
TMED5, MPHOSPH10, FIP1L1, AOC3, PIK3C2A, BCHE, ATRN, RPP38, SEC63, KIF26B, CLK3, RAD21, ARRB2, ATP13A3, UBN1, PLAAT1, RPL39, TJP1, MROH7, SH3BP5, NDEL1, ICOS, RO60, DUSP21, RUBCNL,
RAB3A, CAV1, DGKA, PANK3, RMND5A, NOAZFP, KDM6B, THBS2, OSBPL8, SPARC, UBE2O, GFPT1, AREG, HSPA13, OSBPL2, KCND2, MRPS10, WASF2, PDCD4, JAG1, API5, SCUBE3, MIR22HG, PELI1, TRMT44,
FAM153A, SH2B3, KDM2A, USP16, AHSA1, TMEM158, ROPN1B, MYOM2, CTH, SUN1, KCTD5, PRKACA, EFCAB14, UBE2H, ZNF778, CALCOCO2, UBR2, SERPINB2, STK38L, PIK3R3, MINAR1, ELMO2, TNS1, PSME4, CAB39,
RAP1B, VAMP7, HIVEP1, GCC1, PCMTD2, PEG10, MLF1, ATP11B, DCAF4, LRRFIP1, TRIB2, SERP1, PHKB, SDCBP, WASF3, GOLGA5, HSD17B4, SRP54, TTC3, ULK1, TOR1AIP1, PPP1CB, BACH1, TMED10, MICAL2,
DDIT4, POLR2J4, IFRD1, FDPS, KDM7A, MARS1, SMOX, CASK, CYP27B1, YTHDC1, HSPA4, ZER1, RNF11, DNAJB9, SENP5, C5AR1, PCBP3, HOXD3, HSPH1, DUSP26, DKK3, ATP6V1A, LUC7L, LONP2, FKBP1A,
CCR4, ITFG1, MXI1, TXNRD1, MAOB, MORC3, BNIP3L, AEBP1, DNAJB4, RPL30, TBC1D4, NEK1, CSGALNACT2, CELP, TTYH1, BRD4, MAPK1IP1L, SERINC1, PRSS3, EOLA2-DT, AKAP17A, VGF, SYPL1, SEC61G, CHTOP,
AGGF1, PIK3CA, IGF2BP2, COLEC11, CAMTA2, ZFAND5, VPS39, SCPEP1, MIEF1, DNAJB1, ASNS, ADIPOR1, SERTAD2, MRTFA, IVNS1ABP, MAP1LC3B, N4BP1, NEK7, FAM131B, ZIM2, DOCK10, ATF4, DDX3X, CRCP, TCP11,
NOL3, TIAM1, TNNI3, ELL2, PDIA3, RAB6A, CRELD2, MIA3, TRIB1, RNF13, OSBP, TPP1, NSD3, HSPA6, ZNF106, DEDD, DHCR7, HS3ST3A1, PPARD, LRRC8D, EHD4, HELZ, RAD9A, RADX, DNAJA2,
DEGS1, BAHD1, PITPNA, FILIP1L, P4HA1

Decreased expression (324):
SERTAD3, PDE1A, TBL1Y, SCCPDH, GPR45, ABCB11, H2BC3, FBXW10B, DRICH1, TMEM209, TTC27, ART4, PRR14L, ATF7, COG4, H3-4, CXCR4, STK25, TCTN1, QSER1, KRTAP4-7, MAP3K20, TRIM48, CRYBB3, SPTBN4,
PJA1, TEX13B, ME3, P2RY6, USP49, ATG7, SCARA3, TAS2R4, SETBP1, TAS2R9, FZD1, RPP30, SLC16A6, UPK3A, ANO2, HYI, TRIM29, ANKRD40, AGMAT, TMEM62, CHRNB2, TSKU, UTS2, TAS2R7, ST20,
ACOX3, BCS1L, GRTP1, TPK1, ANO10, MPP3, OCA2, KCNC2, H3C1, ASXL1, QTMAN, SMARCAL1, HAPLN2, GABRG3, TLE6, DCAF17, SCN1B, CTF1, ABHD14A, NEUROD4, ETFA, NDUFA10, PPFIBP2, KCNA5, DDX54,
FBXW4P1, FRMD1, CDK10, ABCG4, TARBP2, PNPLA4, HHAT, CEP162, DKK2, NPVF, KCNJ9, PDE4C, THG1L, FBXW4, GSTCD, CCDC106, URM1, BTG2-DT, SMAD3, HEXA-AS1, PECR, HNRNPD, SMAD7, IKZF4, LAS1L,
ATIC, STK11, UTP20, HOXA7, ZNF76, CPQ, PDE3A, PIH1D1, C3orf36, ADCK2, NR2C1, CYP7B1, PUS1, GNG13, BMP5, CXCR1, MAP2K5, MRPS30, PRRG1, CD160, SYTL2, NRL, FLNC, SLCO1A2, MIA2,
LRAT, SLC44A4, GCFC2, TMEM268, APEX2, RNF220, CGA, HCRT, CC2D2B, SLC22A6, NSD2, EXOG, HFE, FOXF1, ZIC4, ZNF639, PCDHA10, PAOX, EI24, SLC27A2, PIGQ, NHP2, MZT2A, GZMH, BDH1,
IFT46, H2AJ, DDB2, RPA4, PCBP4, NEURL1, TRPC5, BMP2, MTNR1B, DCPS, RNLS, HOXD12, COG7, TMLHE, CYP2F1, TSR2, SLC49A3, SENP7, UBE2D4, COA3, CISH, HEMK1, LATS1, SCRN3, ZNF536,
PYCARD, BABAM2, ZCCHC4, SCNN1D, PPM1H, CA11, PTCH2, KCNJ15, PRLR, TNFRSF10C, MAGEB3, FGF17, DDO, NEU2, GSS, GFOD3P, ZC4H2, NRIP2, NPY5R, KIAA0319L, NUDT13, OASL, TGFBRAP1, DAB1, ABO,
ZEB2, TAOK1, SLC12A4, PTGES, COPS7B, FAT4, MYL5, HDAC3, PDE6B, GRWD1, IFNA6, SLC14A2, KERA, CNTN2, MCRS1, SSH3, SLC68A1, FZD5, KYNU, CEP295, ACBD4, H2BC15, THOP1, JADE1, IVL,
ZMYM1, SLC7A2, ZNF771, GGT5, TBKBP1, ENTR1, TRPC3, NUBP2, NTF3, BATF, PTPRD, SCAND1, ADGRA3, UBIAD1, TMC7, RWDD3, PPL, CROCCP3, FBXO40, CALHM2, HS1BP3, SHLD2, SLC25A13, GNAT1, PGAP2,
DHRS3, COX15, POLA1, KLHDC4, RXFP3, NPHS1, CPS1, CEP164, USP9Y, WDR18, DSN1, C2CD5, KCNAB1, ID1, TP53I3, CH25H, MYRIP, DOLK, PRKY, ECE2, KRTAP5-9, MYOD1, MYO1F, UPK1A, SPPL2B,
SLC25A30, TINAGL1, PEX10, VWA7, FXN, PSG9, OR52A1, CNTLN, NALF1, ERICH1, FTO, NUDT18, TFPI, PDX1, TRIM16, DHRS12, SACK1E, CAMK1, RALGPS2, TTPA, SLC61A1, GATB, C3orf18, RPH3A, TPBG,
BCL7C, ADCY9, NLE1, PCDHGB6, NDN, PRICKLE3, EFEMP1, RCC1L, KRTAP1-3, VSX1, PRKAA2, CTPS2, ATRAID, ZMAT4, TNMD, TRPC4AP, RBMX, RAPGEFL1, SIX1, THNSL2, RANBP17, SIX3, PSORS1C2, ZNF423

Gene set: BRD-K20829034
